Compound: oxyphenbutazone
Species: Homo sapiens
Database: DSigDB
Evidence: expression signature from Connectivity Map microarrays

Up in HL60 cells (16):
BAG3, DNAJB1, GABARAPL1, GABARAPL3, GCLM, HMOX1, HSPA1A, HSPA1B, HSPA4L, HSPA6, HSPB1, HSPH1, ME1, NQO1, PIR, SERPINH1

Down in MCF7 cells (1):
- CYP1B1 (cytochrome P450 family 1 subfamily B member 1)

Up in MCF7 cells (22):
- NDRG1 (N-myc downstream regulated 1)
- MLLT11 (MLLT11 transcription factor 7 cofactor)
- CSRP2 (cysteine and glycine rich protein 2)
- HSPA1A (heat shock protein family A (Hsp70) member 1A)
- AKR1C1 (aldo-keto reductase family 1 member C1)
- SLC7A11 (solute carrier family 7 member 11)
- MAP1B (microtubule associated protein 1B)
- OSGIN1 (oxidative stress induced growth inhibitor 1)
- AKR1C3 (aldo-keto reductase family 1 member C3)
- TXNRD1 (thioredoxin reductase 1)
- GCLM (glutamate-cysteine ligase modifier subunit)
- HMOX1 (heme oxygenase 1)
- SLC1A4 (solute carrier family 1 member 4)
- ASNS (asparagine synthetase (glutamine-hydrolyzing))
- CBR3 (carbonyl reductase 3)
- DIP2C (DIP2 acetate--CoA ligase C (putative))
- GABARAPL1 (GABA type A receptor associated protein like 1)
- AKR1C2 (aldo-keto reductase family 1 member C2)
- FOSL1 (FOS like 1, AP-1 transcription factor subunit)
- HSPA1B (heat shock protein family A (Hsp70) member 1B)
- GABARAPL3 (GABA type A receptor associated protein like 3 (pseudogene))
- ABHD4 (abhydrolase domain containing 4, N-acyl phospholipase B)

Up in PC3 cells (5):
- ATF3 (activating transcription factor 3)
- GABARAPL1 (GABA type A receptor associated protein like 1)
- GABARAPL3 (GABA type A receptor associated protein like 3 (pseudogene))
- HMOX1 (heme oxygenase 1)
- SLC7A11 (solute carrier family 7 member 11)
